Set: CRCGN016_MCF10A.WT.HP_24H:I20
Species: Homo sapiens
Database: Harmonizome dataset Carcinogenome Chemical Perturbation Carcinogenicity Signatures
Description: 1,2-dichlorobenzene 33.6 um perturbation at 24 h in MCF10A.WT.HP (Carcinogenome)
Set type: small molecule perturbation
Association: gene-small molecule perturbation associations by differential expression of gene following small molecule perturbation
Measurement: gene expression by L1000 assay

Increased expression (25):
- PEX11A (peroxisomal biogenesis factor 11 alpha)
- ST3GAL5 (ST3 beta-galactoside alpha-2,3-sialyltransferase 5)
- STK10 (serine/threonine kinase 10)
- MAP7 (microtubule associated protein 7)
- SNAP25 (synaptosome associated protein 25)
- CORO1A (coronin 1A)
- SYNE2 (spectrin repeat containing nuclear envelope protein 2)
- CERK (ceramide kinase)
- NFKBIE (NFKB inhibitor epsilon)
- TBX2 (T-box transcription factor 2)
- CXCL2 (C-X-C motif chemokine ligand 2)
- ALAS1 (5'-aminolevulinate synthase 1)
- NID2 (nidogen 2)
- LGMN (legumain)
- RTN2 (reticulon 2)
- CTNNAL1 (catenin alpha like 1)
- INSM1 (INSM transcriptional repressor 1)
- ATP11B (ATPase phospholipid transporting 11B (putative))
- ID2 (inhibitor of DNA binding 2)
- NOTCH4 (notch receptor 4)
- APBB2 (amyloid beta precursor protein binding family B member 2)
- AGR2 (anterior gradient 2, protein disulphide isomerase family member)
- MAP3K5 (mitogen-activated protein kinase kinase kinase 5)
- MAD2L1BP (MAD2L1 binding protein)
- TSPAN15 (tetraspanin 15)

Decreased expression (16):
- TIMP1 (TIMP metallopeptidase inhibitor 1)
- GDF15 (growth differentiation factor 15)
- ACOT9 (acyl-CoA thioesterase 9)
- TSPAN4 (tetraspanin 4)
- DNAJA3 (DnaJ heat shock protein family (Hsp40) member A3)
- SMNDC1 (survival motor neuron domain containing 1)
- TXNDC9 (thioredoxin domain containing 9)
- MELK (maternal embryonic leucine zipper kinase)
- TLK2 (tousled like kinase 2)
- NT5DC2 (5'-nucleotidase domain containing 2)
- THAP11 (THAP domain containing 11)
- RRAGA (Ras related GTP binding A)
- RXYLT1 (ribitol xylosyltransferase 1)
- ACAA1 (acetyl-CoA acyltransferase 1)
- POLR2L (RNA polymerase II, I and III subunit L)
- KCNJ15 (potassium inwardly rectifying channel subfamily J member 15)
